Set: CPC009 PC3 24H-BRD-K55722623-10.0
Species: Homo sapiens
Database: Enrichr library LINCS L1000 Chem Pert
Set type: genes differentially expressed after treatment with a drug or compound
Resource: https://clue.io/

Up-regulated or higher (79):
ADH5, AFP, AHNAK, ALDOB, AMT, AMZ2, ANKRA2, AP1S2, APOE, ARID1A, ASRGL1, ATG13, ATP1A1, ATP6V1E1, BAP1, C11orf71, C6orf62, CACFD1, CACNA1D, CCDC59, CCR3, CDHR1, COL1A1, COTL1, CYP4F11,
DEPDC1, DHRS12, DLEU2, DNAI2, DPT, DSG2, DTL, DTNB, DYRK1B, EDA, EDEM3, ERG, ERLIN1, ESR1, FGA, GAPDH, GYG2, GYS1, H2AC11, HADHA, HDGFL3, HEBP1, HLF, HLTF, HNF4G,
HNRNPH2, HOXA11, HOXB8, IGHM, INTS9, JPT2, LAP3, LOXL1, MAIP1, MAP2K2, MEIS3P1, MPIG6B, MTMR1, MTMR7, NBR1, NCR1, NCR3, P4HTM, PKP3, PRCP, PTK2B, SGF29, SMC1A, SPACA9, SYNGR3,
TBXA2R, UBE2C, UBQLN2, WASHC3

Down-regulated or lower (52):
- CD164 (CD164 molecule)
- ZNF83 (zinc finger protein 83)
- PSMG1 (proteasome assembly chaperone 1)
- DNPEP (aspartyl aminopeptidase)
- CACNB1 (calcium voltage-gated channel auxiliary subunit beta 1)
- HBB (hemoglobin subunit beta)
- EIF4EBP1 (eukaryotic translation initiation factor 4E binding protein 1)
- ACSBG1 (acyl-CoA synthetase bubblegum family member 1)
- CDC14B (cell division cycle 14B)
- LINC00652 (long independently transcribed non-coding RNA 652)
- FLJ11292
- NUP133 (nucleoporin 133)
- GFPT2 (glutamine--fructose-6-phosphate transaminase 2)
- ANK1 (ankyrin 1)
- GPR161 (G protein-coupled receptor 161)
- DFFB (DNA fragmentation factor subunit beta)
- EPHA4 (EPH receptor A4)
- LRRC41 (leucine rich repeat containing 41)
- LAX1 (lymphocyte transmembrane adaptor 1)
- MTCL1 (microtubule crosslinking factor 1)
- ALDH9A1 (aldehyde dehydrogenase 9 family member A1)
- HSPA13 (heat shock protein family A (Hsp70) member 13)
- CDKL3 (cyclin dependent kinase like 3)
- RETREG2 (reticulophagy regulator family member 2)
- AFF1 (ALF transcription elongation factor 1)
- EPRS1 (glutamyl-prolyl-tRNA synthetase 1)
- PYGL (glycogen phosphorylase L)
- INTS3 (integrator complex subunit 3)
- CDK1 (cyclin dependent kinase 1)
- DPF2 (double PHD fingers 2)
- ALDOA (aldolase, fructose-bisphosphate A)
- ZNF821 (zinc finger protein 821)
- ZNHIT3 (zinc finger HIT-type containing 3)
- TRAPPC6A (trafficking protein particle complex subunit 6A)
- CTSE (cathepsin E)
- KYAT3 (kynurenine aminotransferase 3)
- GAPDH (glyceraldehyde-3-phosphate dehydrogenase)
- ARHGAP33 (Rho GTPase activating protein 33)
- NRAS (NRAS proto-oncogene, GTPase)
- FPGS (folylpolyglutamate synthase)
- ELAVL1 (ELAV like RNA binding protein 1)
- FERMT2 (FERM domain containing kindlin 2)
- ZNF787 (zinc finger protein 787)
- ALG12 (ALG12 alpha-1,6-mannosyltransferase)
- KCNK7 (potassium two pore domain channel subfamily K member 7)
- RUVBL1 (RuvB like AAA ATPase 1)
- CLEC1B (C-type lectin domain family 1 member B)
- RAB27A (RAB27A, member RAS oncogene family)
- ZNF783 (zinc finger protein 783)
- STX4 (syntaxin 4)
- ZNF79 (zinc finger protein 79)
- PTPRA (protein tyrosine phosphatase receptor type A)
